Gene set: LJP006 BT20 3H-Y-39983-1.11
Species: Homo sapiens
Database: Enrichr library LINCS L1000 Chem Pert
Set type: genes differentially expressed after treatment with a drug or compound
Resource: https://clue.io/

Up-regulated or higher (11):
AKAP12, ANKRD10, BCL11A, IGFBP2, ME1, NELL2, PLAT, RGS2, TLE4, TPM2, USP7

Down-regulated or lower (20):
- ATP2A3 (ATPase sarcoplasmic/endoplasmic reticulum Ca2+ transporting 3)
- CBR3 (carbonyl reductase 3)
- CD24 (CD24 molecule)
- COL1A2 (collagen type I alpha 2 chain)
- CPE (carboxypeptidase E)
- DDX3Y (DEAD-box helicase 3 Y-linked)
- ECM1 (extracellular matrix protein 1)
- EDN1 (endothelin 1)
- ENPP1 (ectonucleotide pyrophosphatase/phosphodiesterase 1)
- FN1 (fibronectin 1)
- FST (follistatin)
- H4C3 (H4 clustered histone 3)
- HSPA1A (heat shock protein family A (Hsp70) member 1A)
- POSTN (periostin)
- PTGIS (prostaglandin I2 synthase)
- RPS4Y1 (ribosomal protein S4 Y-linked 1)
- SCG5 (secretogranin V)
- SERPINA1 (serpin family A member 1)
- SNAP25 (synaptosome associated protein 25)
- TF (transferrin)
